Organism: Homo sapiens
Source: Enrichr library RummaGEO DrugPerturbations 2025
Set type: genes differentially expressed after treatment with a drug or compound
Resource: https://rummageo.com/

Up-regulated or higher (6):
- ADGRF4 (adhesion G protein-coupled receptor F4)
- AQP5 (aquaporin 5)
- DGAT2L6 (diacylglycerol O-acyltransferase 2 like 6)
- SLC22A31 (solute carrier family 22 member 31)
- SYTL5 (synaptotagmin like 5)
- TENM1 (teneurin transmembrane protein 1)

Down-regulated or lower (10):
- ARL4D (ARF like GTPase 4D)
- CCL3L1 (C-C motif chemokine ligand 3 like 1)
- CLCNKA (chloride voltage-gated channel Ka)
- DEFB1 (defensin beta 1)
- GATA5 (GATA binding protein 5)
- HCN2 (hyperpolarization activated cyclic nucleotide gated potassium and sodium channel 2)
- QRICH2 (glutamine rich 2)
- ST3GAL4 (ST3 beta-galactoside alpha-2,3-sialyltransferase 4)
- TPO (thyroid peroxidase)
- TSPAN33 (tetraspanin 33)

Set: GSE112202 4 V 1 DIGOXIN HUMAN
Study: GSE112202
